MED8
Homo sapiens, Harmonizome dataset CM4AI KOLF21J CRISPRi Gene Perturbation Atlas

mediator complex subunit 8. This gene encodes a protein component of the mediator complex, which aids in transcriptional activation through interaction with RNA polymerase II and gene-specific transcription factors. The encoded protein may also function in ubiquitin ligation and protein degradation. Alternatively spliced transcript variants encoding multiple isoforms have been observed for this gene. [provided by RefSeq, Jan 2013] (NCBI Entrez Gene Database, 112950)

Set type: gene perturbation
Association: gene-gene perturbation associations by differential expression of gene A following perturbation of gene B
Measurement: gene expression by RNA-seq

Increased expression (374):
PER2, ZBTB21, DECR2, DNAAF11, SYNE1, NCDN, RGS22, CLVS2, TIGD7, MAGEE1, CD53, MAN1B1, KLHL26, CHRNA4, PELI3, MSR1, AGAP9, NBPF10, NBPF14, RIPPLY3, PLCL1, CLPSL2, GLDN, PCED1A, C7orf25,
COL4A3, BTK, MCF2, GSTM4, LRFN2, C4orf36, EYA4, IL20RB, LYSMD1, ADSS1, BNIPL, TMEM268, SLC14A1, WDR24, CRTC2, ATG10, MAFK, MAML3, CLSTN2, TOMM20L, ZBTB47, ZBTB42, CABLES2, TCEAL1, ATP2A1,
ATP1A4, ZNF699, PTCHD4, DCUN1D3, SLC15A1, SLC16A3, DENND6B, DPEP1, OR2A42, CHRNB4, SLC26A8, LIPH, ADGRE5, SIK1, SSH2, ALOX15, SERPINA11, DSCAM, CFAP53, LRRTM2, SPINK1, TNFSF4, NFKBIL1, FAM110D, HSD3B7,
TCL1B, NT5DC3, SLC5A12, SLCO4C1, SPHK1, MX1, ARSI, FAM194C, PTGER4, PLP2, ZNF610, GCC1, CPB1, KCNE5, SYNDIG1L, RGPD8, TRIM73, ARSD, COL8A2, GABRA2, RASSF6, ACOT12, TREML1, MRO, GYPE,
MFAP4, C19orf67, F2, FSD2, LRRC37A, ALPK2, CRYL1, MOGAT1, SPMIP6, C6orf141, TRPC5, SCN4B, C20orf203, SLC2A9, MUSTN1, APOBEC3B, PROX1, MASP2, NHLH1, PELI1, ADORA2B, STAC2, PNPLA7, PPM1M, MTMR11,
C1QTNF7, PNLIPRP2, CIMAP2, DNAAF19, SYT15B, NPIPA6, ACP7, SNORC, H2AC7, TMEM272, CCDC196, CFAP100, PLAAT5, ETFBKMT, SPACA9, TEDC1, H4C1, CAVIN3, TNFRSF11B, PANK4, ZNF256, SEMA3C, MC1R, POMC, ACOT6,
ACTL10, NCAN, CES3, MEP1B, HNF4A, PIGW, PIGA, SBK2, ELF4, ZNF284, RENBP, FGF20, FGF23, RP1L1, WDR88, IFIT2, ZFP28, BBS12, GHRHR, TLR2, PARS2, S1PR5, OR2A12, ACP5, HCN2,
ULBP3, LDHAL6A, ACTA1, PEX12, NPHP1, FOSL2, ERVFRD-1, TFPI, PCDHB12, NPR1, STAB1, GOLGA6C, MIEF2, JAK3, ZNF540, JAKMIP1, SCML1, RNFT1, CXCR6, SCX, IL20RA, XK, PCDHGA7, C2CD4B, ENTPD3,
CLEC4C, CREG2, FRAT2, TMEM204, PABPC4L, CYP2C18, ABCG8, SLA2, FNDC5, FNDC1, CCDC159, INSC, RPA4, C17orf107, MRLN, ERICH5, AQP5, SLCO2A1, TNN, SV2B, EFCAB8, GP6, OPRK1, OR56A1, P2RY11,
SSC5D, NANOGP8, SLC22A2, SERPINB4, SPATA12, ERVV-2, PPFIA4, ADAP1, ZNF112, SLC25A34, CPN1, TM4SF18, HLA-DQB1, CCDC175, ZNF837, SLC17A9, ALOX12B, SHANK3, PCSK1, CNRIP1, LRRC25, GPHA2, ABCB4, CALR3, MOB3C,
ARFRP1, KLK4, SLC31A2, PCDHA13, SCARF2, VSTM1, ZGLP1, DPH3, CALCOCO1, PSG3, LHX8, IDI2, OR4D1, RNF207, PLD6, GSDMA, STAB2, NPB, CDCP1, TMEM213, KCNK13, TMSB15B, CASR, VPS37D, C17orf78,
PADI6, PADI4, C17orf100, SYTL3, ZBED8, SLC8A3, TRPM1, ASAH2, NOS2, CDYL2, GPR171, RNASEL, PCDHGA11, BTBD18, PRSS27, RHOU, DEF6, KAT2B, PSD4, CLEC2A, EPSTI1, NOXRED1, C5orf47, GALNT5, IL17C,
TRMT10A, OXER1, OR14A16, ECE2, NUTM2G, CARD9, PSPC1, FZD8, CPZ, KANK4, DNAJC28, C4orf51, IFIH1, CNBD2, SPATA32, LYSMD4, PLA2G4A, CPM, HS3ST1, NUTM2E, FGF11, SLC5A5, ZNF536, ADGRF3, STARD5,
EPX, RERGL, HIVEP3, C11orf52, ZFR, DMAC1, TEKT3, SPTLC2, ASB1, RNF214, SDAD1, DCXR, EXOC6B, CERS6, ULK4, ERG, SANBR, EPM2AIP1, DDX59, FBXO46, PPP2CA, PAXIP1, NRG1, BBS9, HLA-DOA,
ALG14, MMP25, KANK3, CCSER1, ZNF239, LYPD6, SQSTM1, KANSL1, B3GAT2, RBL2, CA8, SNRNP35, CCDC186, ANLN, GRM7, MCFD2, CYFIP1, LRFN4, SOCS2, KLKB1, PSRC1, RBM6, RNF114, NELL2

Decreased expression (166):
AXIN2, DNAJC18, H1-0, MAP1LC3A, SLC27A1, MKKS, CCDC102B, ZNF585A, UBE2L6, PRRX2, KLHL28, CCDC93, BAHD1, CR2, HAPLN4, HIGD1C, GALC, CFAP90, SNX10, RHBG, ANKRD37, ZNF555, BSN, CNN1, SKIC2,
FKBP7, ZNF221, DUSP1, NAA35, ACMSD, CACNA1G, OR1F1, SOX8, SEMA6C, EGFL8, NANOS1, DCDC1, DPYS, ZFP69, EID2B, CLEC4A, LASP1NB, SIT1, DCLK3, EMILIN3, SLC47A1, LIF, SLC4A5, ACBD7, PCSK4,
P2RY12, ZNF335, VARS2, SIRT7, ZNF248, MPP2, ELMO2, EDNRB, NCK2, ANKRD35, ZKSCAN5, LRAT, ZNF189, ACSL4, WFS1, TAF1A, ERCC4, CLP1, MRAS, ZNF426, LARP7, COL5A2, AKR1A1, ANXA6, C3orf52,
PEX5, RPS3, TRMT112, ZIK1, CYB561, EPS8L1, EXOSC5, ZNF564, FAM174A, HLA-DPB1, NFIC, SLC30A1, ZKSCAN2, ZNF669, BCAN, AURKAIP1, NDUFS7, BMF, FAM241A, TRIM17, SCARA3, MAPRE3, WDR13, ATOSA, AP5Z1,
CNPY4, NPTXR, TSPEAR, EFEMP1, PLCXD2, PLEKHB1, BEGAIN, NTS, BTBD6, DNAL4, AQP3, ZBTB49, POPDC3, USF1, TTC39A, TRMT1, NCAPD2, VPS35L, PTPN12, TBPL1, DENND4C, PSMA2, FASTKD2, SNU13, TIPE1,
CRISPLD2, WHAMM, ZNF30, SLC9A6, TSHZ2, SLC26A6, RARRES1, SCAND1, PLAU, TMEM125, GPX8, C14orf119, NDUFV1, PTOV1, OSBPL3, CMAS, DHX15, KATNAL1, GGCT, PIK3C2A, SH3KBP1, COX5B, PRTFDC1, ABHD2, PIAS1,
SCAF1, GPATCH4, CCDC28B, NAB2, TMEM145, TRAPPC2, LITAF, FLCN, TMC7, KLHDC7A, SLC38A2, UNC50, GVQW3, SNAPC4, ITGA2B, SUGP1
